ADCK3 knockdown 96h HCC515
Homo sapiens, Enrichr library L1000 Kinase and GPCR Perturbations

Set type: genes differentially expressed after knockdown, knockout, mutation or overexpression of the named gene
Resource: https://clue.io/

Up-regulated or higher (300):
CSNK1D, UNC93A, RND2, LOC100294145, SARDH, GPX5, SYT5, LUZP2, NAG18, MORC1, DNAAF8, PRR14, NDUFS3, TSPAN2, ACHE, IQCC, ST20, SLC24A1, AZGP1P1, H4C13, GPKOW, RPL23A, BAZ2B, EIF2AK1, C13ORF41,
CDKN2D, NUMB, TMEM156, ADAM20, LRP6, DNAJC28, CCDC40, KCNH1, CCDC57, ZNF471, ASB7, ADGRD2, PTPRT, CD5L, LAMB4, EDDM3A, ATG13, RPS15, FOXO4, STK38, LOC145678, RASGRP2, TRPC3, HOXB3, H2BC15,
IST1, GEMIN7, ACOX1, PSPN, ADCYAP1R1, EEF1A1, BORCS8, NOS2, TMEM242, EXOC7, APBA3, ZSCAN2, SP2, RUNX2, REEP2, RNF2, PIK3C2G, PHF8, ATP6V0A2, HTR1A, DDX42, PCDHA5, TERF2IP, ADRA1A, KCND3,
CFAP410, CEACAM3, LPA, DNAJA3, MBL1P, MUSK, MFAP3L, DLGAP1, PLD2, SEMA4F, ELAVL3, TCP10L3, SLC7A10, TP53BP1, HIF3A, SLC35F5, DNASE2B, CNGB3, DGKE, ART4, DHX8, SMAD9, RPS27, OR2H2, OR3A2,
MED16, H2BC3, SLC25A42, TBX6, BICRA, ABCG5, MMP24, ADAMTSL2, OR12D2, DDX47, HUNK, HOXA2, CEBPA, TBCB, KCNQ1DN, PSD, FKRP, RPL37, MTOR, CHRNB4, ZSCAN12, DYRK1B, PLSCR3, RPL41, MAP4K2,
KCNAB3, PLEKHM1, GPR45, ZNF222, CDH20, SLC11A2, TRAF6, ADGRF1, PRO2964, IQCK, EAPP, KIAA0319, GLRA1, DHDDS, SERPINA10, CORIN, ZNF225, PPP2R5B, SOX2, NEU2, NECTIN1, LPAL2, WNT8B, GLP1R, DOP1A,
PSEN2, IVD, RGS6, ZNF493, TULP1, RPS3A, PSG11, EEF1G, IP6K1, ADCY8, CYP1A2, MAU2, CPLX2, PPP1R2, GNAI1, ZNF8, HAND2, TONSL, KCNK10, VENTXP1, SDHB, RPS24, TBC1D22B, PCDH1, BORCS6,
ANKRD26, GRIA3, FAM186A, AMBN, MAPK11, PEX7, MAP2K5, SYF2, ACAA1, FEZ2, PZP, BPY2, CFP, IGFALS, TLR4, ZBTB22, LRAT, CRY2, TIGD6, PSMD4, APC, CIB2, ACBD4, CA5A, SIRT5,
KLF17P1, PHF24, SNN, GP5, HOXC13, RPL27, PRLR, DMP1, STAMBPL1, SLC28A1, UBC, NPPA, EZH1, TRIM62, TNPO2, HDAC6, LOC100506571, VPS41, ST7, LRFN3, LRCH4, KCNA4, CR1, STK25, MTMR1,
NENF, RPL9, C2orf72, TRIB3, ZNF197, TBC1D29P, TNRC6B, ZNF391, MPIG6B, PCDHA2, SCN11A, MAP7, SMO, PEX12, TAOK2, RPS23, NIN, MSRA, YJU2B, ZNF771, RASAL2, BTN2A1, XIAP, AGO1, PCYT1B,
ZNF177, ZNF235, PAPOLG, NPHP1, SIX5, PDX1, DCTN1, HDLBP, MAGEC3, GABARAPL3, ZNF358, ROS1, CES1P1, SEZ6L, WIPI2, FAM66D, RPL39, GNAT3, USP9X, UCP3, CACNA1I, KAT2A, CACNA1E, PRX, TMEM212,
FAN1, NUDC, PROC, ULBP1, EPHA5, ZBP1, THRA, CCDC28B, FABP2, HCRTR1, LY6G6E, SCAND2P, GDNF, RABGAP1, FAXDC2, TPT1, ZIC4, NFE2L2, HEMK2, ACSL6, LOC80054, MMP25, MAPK8IP2, EPM2A, RPS13

Down-regulated or lower (300):
ACBD3, ACRV1, ACSBG2, ACTA2, ADAM18, ADAM19, ADAM30, ADRB1, ALLC, ANGPT4, ANKRD7, ANXA2P1, ANXA2P3, ARK2N, ARMCX4, ASCC1, ASIC3, ASTE1, ATP2A2, BIN3-IT1, BMP8B, BRCA1, BTBD18, BUB1, BUD31,
BZW2, CASR, CBX8, CCL24, CD209, CD244, CDC45, CDC6, CDK1, CENPM, CFAP70, CHAT, CHRNA10, CLTC, CMKLR1, CMKLR2, CNOT4, COL13A1, CRKL, CRYBA4, CRYGB, CTAGE11P, CTSD, CXCR6, CYLC1,
CYLC2, DCTD, DDX28, DDX4, DELEC1, DEPDC5, DHX38, DIS3, DMC1, DNAH17, DNAJA4, DNAJC11, DNM1, DOCK6, DONSON, DSTNP2, DUS2, EDA, EIF4EBP2, ELK4, EML2, ENOPH1, EXOSC2, FAM106A, FAM153A,
FAM76A, FAM90A1, FANCE, FASLG, FASTKD2, FBXO24, FBXW10B, FGF16, FMO6P, FOXD2, FOXE3, FOXM1, FOXRED2, GALE, GAPDHS, GFM1, GFRA2, GINS3, GJB3, GK2, GLE1, GNG13, GPATCH4, GRM1, GUCY1B2,
H2BC12, H3C6, HCG9, HDAC2, HERC4, HNF1A, HNF4A, HNRNPDL, HOXD11, HSPA12A, HTR1E, IFNA2, IFNA7, IL19, INCENP, ING2, INPP5B, INSL3, INSL6, INSRR, ITGAE, KCNC3, KCNJ14, KCNJ9, KCNK13,
KCNK15, KIR2DL1, KIR3DL1, KLHL18, KLHL22, KLRA1P, KLRD1, KRT32, KRT35, KRT37, KRT83, KRT84, KSR1, KTN1, LCOR, LGALS14, LMTK2, LOC100287387, LOC257152, LOC441601, LRCH1, LRRC36, LRRC37BP1, MAPK4, MC3R,
MCMBP, MEAK7, MED31, MIF, MIP, MPP3, MRPL20, MRPS16, MTHFSD, MTNR1B, MTR, MYBPC3, MYO19, MYO7A, MYO7B, NAA11, NCAPH2, NCLN, NCR1, NPY2R, NR2F6, NRF1, NUCB2, NUP54, OCM2,
OPN1SW, OPRL1, OR10H2, OR11A1, OR1F2P, OR2B6, OR3A3, OR6A2, OR7A17, OR7E24, OSBPL7, OSM, OXCT2, P2RY6, PAPOLB, PCDHB17P, PDE10A, PDE4A, PDHA2, PFKFB4, PHTF2, PIK3C2B, PIWIL2, PLOD3, POLR1E,
POM121L2, POP1, POTEKP, PPIE, PPP5C, PRKAG2, PRPS1L1, PRR3, PTPRJ, PVT1, PYGO1, PYHIN1, RAB3D, RAB7A, RAD51, RAD54B, RAD54L, RBM26, RBM34, RBMS2, RBMXL2, RECQL4, RGSL1, RNF32, RPL30,
RPS6, RREB1, S100A5, SCGB2A1, SEC14L3, SEC24D, SEMA3B, SKIL, SLC12A4, SLC8A1, SLCO1A2, SND1-IT1, SOX1, SPART, SPATA1, SSTR1, SSX7, STAT4, STUB1, STXBP6, SUPT20H, SYPL1, TAAR2, TAAR3P, TADA2A,
TAF1, TAS2R13, TBL1Y, TCF20, TEDC2, TES, TIAL1, TIMELESS, TMA16, TMCO1, TMEM208, TMEM51, TNFRSF25, TNFSF11, TNR, TNXB, TOP2A, TOP3A, TOPBP1, TRD, TRPC2, TSSK1B, TSSK2, TUBGCP2, TULP2,
TYMS, UBE2L3, UBQLN3, UCHL5, UMPS, UPK2, URB1, USP46, VAC14, VAX2, VENTX, VN1R1, VPS9D1, WDHD1, WIPF1, WNT2B, XPO4, ZCCHC4, ZNF335, ZNF41, ZNF480, ZNF536, ZPBP, ZPR1P1, ZWINT
